Gene list: LJP009 PC3 24H-BX-795-10
Species: Homo sapiens
Database: Enrichr library LINCS L1000 Chem Pert
Set type: genes differentially expressed after treatment with a drug or compound
Resource: https://clue.io/

Up-regulated or higher (92):
RBP4, TNFAIP2, SPP1, SRGN, CDH1, CD59, DSP, IL1B, FGB, VWF, LITAF, TFF1, TNFRSF21, ROBO1, CXCL5, GRWD1, C3, ERBB2, CEACAM6, ETS2, DDIT4, ACKR3, TNFAIP3, CCL20, C1S,
SLC39A8, AKR1C3, KRT18, DRAM1, CD55, SERPINA3, GRB10, ALDH2, PON2, SEL1L3, IGKC, KRT19, G0S2, LGALS4, LGALS3BP, LCN2, XIST, RARRES1, MFAP2, FLNB, TGM2, AQP9, KYNU, HP, CDKN1A,
KRT8, IL1A, HCAR3, CPS1, MGLL, ORM1, EPCAM, MFAP5, C1R, BASP1, IFITM1, FABP4, GPX2, ZMAT3, IL6, KRT7, NNMT, PTGS2, FAS, IGL, AKR1C1, S100P, CXCL8, TNIP1, LAMP3,
NEDD4L, NFKBIA, LXN, HLA-G, GDF15, HLA-B, ITM2C, AKR1C2, GAS2, ICAM1, ACAA1, CXCL2, CFB, FZD5, TPD52, DYNLT3, RCN1

Down-regulated or lower (28):
AKAP1, ASRGL1, CCN1, CCNA2, CD44, CDC25A, CDC42, CPE, DDX10, EZH2, FEN1, GINS2, GNA11, H2AX, H4C3, ID4, MCM10, MEIS2, RAD51C, RANBP1, RPA3, SMURF2, SPARC, TIMM8B, TIMP3,
TMSB15A, YME1L1, ZW10
